Gene set: LJP005 MCF10A 24H-trametinib-10
Species: Homo sapiens
Database: Enrichr library LINCS L1000 Chem Pert
Set type: genes differentially expressed after treatment with a drug or compound
Resource: https://clue.io/

Up-regulated or higher (149):
- ABHD4 (abhydrolase domain containing 4, N-acyl phospholipase B)
- ACKR3 (atypical chemokine receptor 3)
- AHNAK (AHNAK nucleoprotein)
- AHNAK2 (AHNAK nucleoprotein 2)
- ALDH2 (aldehyde dehydrogenase 2 family member)
- ALDH3A1 (aldehyde dehydrogenase 3 family member A1)
- ALDH3A2 (aldehyde dehydrogenase 3 family member A2)
- AOPEP (aminopeptidase O (putative))
- ASS1 (argininosuccinate synthase 1)
- ATF3 (activating transcription factor 3)
- ATP2B4 (ATPase plasma membrane Ca2+ transporting 4)
- ATP9A (ATPase phospholipid transporting 9A)
- BBS1 (Bardet-Biedl syndrome 1)
- BCL6 (BCL6 transcription repressor)
- BST2 (bone marrow stromal cell antigen 2)
- BTG1 (BTG anti-proliferation factor 1)
- BTG2 (BTG anti-proliferation factor 2)
- C1S (complement C1s)
- C3 (complement C3)
- CAPN1 (calpain 1)
- CARMIL1 (capping protein regulator and myosin 1 linker 1)
- CBLB (Cbl proto-oncogene B)
- CELF2 (CUGBP Elav-like family member 2)
- CFB (complement factor B)
- CFLAR (CASP8 and FADD like apoptosis regulator)
- CLDN10 (claudin 10)
- CLU (clusterin)
- COL1A1 (collagen type I alpha 1 chain)
- COL1A2 (collagen type I alpha 2 chain)
- COL21A1 (collagen type XXI alpha 1 chain)
- COL3A1 (collagen type III alpha 1 chain)
- CYP4B1 (cytochrome P450 family 4 subfamily B member 1)
- DCN (decorin)
- DDR1 (discoidin domain receptor tyrosine kinase 1)
- DEFB1 (defensin beta 1)
- DEPTOR (DEP domain containing MTOR interacting protein)
- DNAJB2 (DnaJ heat shock protein family (Hsp40) member B2)
- DSP (desmoplakin)
- DUSP1 (dual specificity phosphatase 1)
- EFEMP1 (EGF-like fibulin extracellular matrix protein 1)
- EFNA1 (ephrin A1)
- ELF3 (E74 like ETS transcription factor 3)
- EPHA3 (EPH receptor A3)
- EPHX1 (epoxide hydrolase 1)
- ETS2 (ETS proto-oncogene 2, transcription factor)
- FBLN1 (fibulin 1)
- FOSL2 (FOS like 2, AP-1 transcription factor subunit)
- FOXO3 (forkhead box O3)
- GAA (alpha glucosidase)
- GABARAPL1 (GABA type A receptor associated protein like 1)
- GATA3 (GATA binding protein 3)
- GATA6 (GATA binding protein 6)
- GLS (glutaminase)
- GLUL (glutamate-ammonia ligase)
- GPNMB (glycoprotein nmb)
- GPX2 (glutathione peroxidase 2)
- GSN (gelsolin)
- H2AC6 (H2A clustered histone 6)
- H2BC12 (H2B clustered histone 12)
- H2BC5 (H2B clustered histone 5)
- HCAR3 (hydroxycarboxylic acid receptor 3)
- HIGD2A (HIG1 hypoxia inducible domain family member 2A)
- HMGN3 (high mobility group nucleosomal binding domain 3)
- HPGD (15-hydroxyprostaglandin dehydrogenase)
- HSPB8 (heat shock protein family B (small) member 8)
- ID2 (inhibitor of DNA binding 2)
- IFI27 (interferon alpha inducible protein 27)
- IFITM1 (interferon induced transmembrane protein 1)
- IGFBP3 (insulin like growth factor binding protein 3)
- ISG15 (ISG15 ubiquitin like modifier)
- ITGAV (integrin subunit alpha V)
- KRT13 (keratin 13)
- KRT19 (keratin 19)
- KRT4 (keratin 4)
- MAGED2 (MAGE family member D2)
- MATN2 (matrilin 2)
- METRN (meteorin, glial cell differentiation regulator)
- MFAP5 (microfibril associated protein 5)
- MME (membrane metalloendopeptidase)
- MUC1 (mucin 1, cell surface associated)
- MXRA5 (matrix remodeling associated 5)
- MYL9 (myosin light chain 9)
- NEBL (nebulette)
- NHERF1 (NHERF family PDZ scaffold protein 1)
- NUPR1 (nuclear protein 1, transcriptional regulator)
- ORAI3 (ORAI calcium release-activated calcium modulator 3)
- P4HTM (prolyl 4-hydroxylase, transmembrane)
- PALLD (palladin, cytoskeletal associated protein)
- PDCD4 (programmed cell death 4)
- PDLIM1 (PDZ and LIM domain 1)
- PERP (p53 apoptosis effector related to PMP22)
- PHF20 (PHD finger protein 20)
- PI3 (peptidase inhibitor 3)
- PIK3C2B (phosphatidylinositol-4-phosphate 3-kinase catalytic subunit type 2 beta)
- PINK1 (PTEN induced kinase 1)
- PLAAT4 (phospholipase A and acyltransferase 4)
- PPL (periplakin)
- PPM1H (protein phosphatase, Mg2+/Mn2+ dependent 1H)
- PRAF2 (PRA1 domain family member 2)
- PRKAR2B (protein kinase cAMP-dependent type II regulatory subunit beta)
- PROM1 (prominin 1)
- PTGES (prostaglandin E synthase)
- RAB25 (RAB25, member RAS oncogene family)
- RABAC1 (Rab acceptor 1)
- RARRES1 (retinoic acid receptor responder 1)
- RASGRP1 (RAS guanyl releasing protein 1)
- RETREG1 (reticulophagy regulator 1)
- RGS2 (regulator of G protein signaling 2)
- S100A4 (S100 calcium binding protein A4)
- S100A7 (S100 calcium binding protein A7)
- S100A9 (S100 calcium binding protein A9)
- SAT1 (spermidine/spermine N1-acetyltransferase 1)
- SCGB1A1 (secretoglobin family 1A member 1)
- SCNN1A (sodium channel epithelial 1 subunit alpha)
- SCPEP1 (serine carboxypeptidase 1)
- SEL1L3 (SEL1L family member 3)
- SERPINB13 (serpin family B member 13)
- SERPINB3 (serpin family B member 3)
- SERPINB4 (serpin family B member 4)
- SERPINF1 (serpin family F member 1)
- SH3BGRL (SH3 domain binding glutamate rich protein like)
- SH3YL1 (SH3 and SYLF domain containing 1)
- SLC1A1 (solute carrier family 1 member 1)
- SLC7A7 (solute carrier family 7 member 7)
- SMPDL3A (sphingomyelin phosphodiesterase acid like 3A)
- SOD2 (superoxide dismutase 2)
- SPINT1 (serine peptidase inhibitor, Kunitz type 1)
- SPTSSA (serine palmitoyltransferase small subunit A)
- STAT3 (signal transducer and activator of transcription 3)
- STK26 (serine/threonine kinase 26)
- STOM (stomatin)
- SULF1 (sulfatase 1)
- SULT1A1 (sulfotransferase family 1A member 1)
- SYBU (syntabulin)
- SYNE2 (spectrin repeat containing nuclear envelope protein 2)
- TCEAL4 (transcription elongation factor A like 4)
- TMEM45A (transmembrane protein 45A)
- TMT1A (thiol methyltransferase 1A)
- TNFSF10 (TNF superfamily member 10)
- TNS1 (tensin 1)
- TPD52L1 (TPD52 like 1)
- TPM1 (tropomyosin 1)
- TRIM16 (tripartite motif containing 16)
- TRIM22 (tripartite motif containing 22)
- TRIM29 (tripartite motif containing 29)
- TSC22D3 (TSC22 domain family member 3)
- WFDC2 (WAP four-disulfide core domain 2)
- YPEL5 (yippee like 5)
- ZNF652 (zinc finger protein 652)

Down-regulated or lower (188):
FST, IGL, TMEM158, HMMR, CDCA3, TTK, H2AX, FOSL1, EZH2, ZWINT, DHFR, NUSAP1, KIF4A, MCM4, HMGA1, H2AZ1, IFRD2, MCM7, TNC, CCNB2, TRIP13, SLC20A1, RFC3, CENPU, DBF4,
HBEGF, KIF18B, GTSE1, SMC4, KIF14, CKS1B, CCN1, TMEM97, VRK1, CDC25A, MCM6, HMGB2, ETV1, NEMP1, SPRY2, BMP2, EXO1, ELP1, PCLAF, SERPINE2, MCM10, KIF20A, RFC2, SH2B3, H4C3,
ANP32B, RNASEH2A, RACGAP1, RANBP1, PHLDA1, LMNB2, DLGAP5, LBR, CHEK2, CDK1, MYBL1, ASPM, TYMS, AURKB, SPAG5, PLK4, FANCG, PRIM1, KIF15, LIG1, NAV3, DONSON, PRSS2, CCND1, DUSP4,
CDK2, CDKN3, FOXM1, NCAPG, YKT6, KIF11, BUB1, RAD51, IER3, EGR1, FANCI, TPX2, HHEX, DKK1, SPHK1, PRC1, ITGB5, TMPO, CDC6, BRCA1, ESPL1, RFC5, TUBB, CENPE, FEN1,
CDC45, MCM3, GINS1, NT5E, LSM5, PBK, RRM2, MELK, NPY, HELLS, NCAPH, CENPA, DSCC1, MKI67, OIP5, ELANE, ASF1B, CDC20, MCM5, CDCA8, LMNB1, AURKA, CCNA2, AZGP1, UPP1,
SHCBP1, GINS2, POLE2, RAD51AP1, PARP2, CENPN, PCNA, NCAPG2, NOP56, PHLDA2, ECT2, SRM, STEAP1, STMN1, CDCA4, NEIL3, EGR2, PLK1, KIF23, DNAJC9, DTL, CSE1L, PRSS3, SMC2, CKS2,
SPDL1, TACC3, NETO2, UBE2S, EIF4EBP1, BIRC5, NEK2, SPC25, NDC80, TFF1, ATAD2, ORC6, EGR3, RFC4, ANP32E, MAD2L1, RRM1, MCM2, TIPIN, GAL, TOP2A, HJURP, PTTG1, TK1, DUSP6,
UBE2C, CEP55, HMGA2, CDC7, CENPF, SPRY4, CCNF, DEPDC1, ODC1, ETV5, USP1, APOBEC3B, DCK
